HOXD9
Homo sapiens, CM4AI KOLF21J CRISPRi Gene Perturbation Atlas, Harmonizome

Up-regulated genes (239):
NFILZ, MCOLN3, EIF1, ZIC4, ITGB3, IARS2, TMEM207, SERPINB3, ZNF552, MPP4, RPL8, TBX10, SP7, NDUFS3, NPRL3, WEE2, LY6H, SMARCA2, SLC23A3, TLR4, MYO1G, CHRD, ANKRD30B, PCDHGB3, RPL21,
CETP, S100Z, BEND2, IL19, NLRP1, GNG13, FCGR2B, CATIP, LYVE1, FNDC9, ASB10, SLC25A41, C15orf62, SNCA, HKDC1, KCNA6, KLHL10, VXN, CBLIF, ITPA, COXFA4L2, ANGPTL8, PLPP2, AIPL1, H4C12,
SSTR5, DYTN, SMIM14, CPED1, TEKTL1, PCOLCE2, SETX, ZGPAT, C6orf141, COX6A2, CYP4A11, SAMD11, ZNF804B, KHDC3L, ZGLP1, RTP1, CATSPERD, SLC25A28, CYP2D6, P2RY6, TPPP3, RAD21L1, VSIG10L2, NCR3LG1, LY6G5C,
ANGPTL3, SPI1, TPRX1, FOXRED1, NHSL3, CDKN2AIP, PSG8, H2AZ1, SAT2, MED7, ITGAM, CCL24, NHLH1, INTS3, SPAM1, PPDPFL, NAT16, CHRNA10, ITGAX, ERICH6, ADAT1, SERPINA11, TYR, ROPN1B, FBLN7,
MAMDC4, IL1A, KCNJ1, MAPRE2, MAGEA11, SCN2B, ACOX1, SIX6, SPMIP11, CD80, CCR10, ABCC11, ETV7, SMIM8, SLC15A5, ZNF419, KLHL6, TSPAN19, IDH3A, RGS9BP, TMEM132C, C7orf57, ARHGDIB, PTH2, LOC122526780,
SLC29A1, OR2B11, CFAP45, MUSK, GRIN1, CFAP141, LAMP5, FAM3D, VIPR2, SLC37A2, CHADL, SPDYE11, SPINK9, ANKRD53, LOC124903317, RSPH10B, NR1H4, CCL5, NUTM2G, ASIC3, TCP1, TAF13, SUN5, BCL9, UBE2L3,
MYOM3, KCNH3, B3GNT9, BAIAP3, FAM91A1, SOD2, SPDYC, AVP, GBP3, FXYD2, TMPRSS11F, SYCP2, ZACN, MLANA, DNAAF6, FSCN2, GMEB2, SSNA1, PAX3, MBOAT4, FLI1, PNLDC1, PTH, ARSF, H3-7,
ZPLD1, SYF2, MEN1, AHR, RIBC1, GSTT4, APBB1IP, IFIT1B, LAPTM4A, TMLHE, SH2D1A, DRC1, TEX13C, NGB, MFRP, VN1R1, GPR179, MAJIN, PADI4, ZNF99, OTUD6A, COX8C, TRPV5, PECAM1, OVGP1,
BTF3, SKIL, SST, COPS8, PCDHB11, UTP11, GPR20, CD24, MLH1, CD8A, GPR21, SPINT2, PHOX2A, COMMD4, ADAM29, PLCXD1, TSPAN3, ZNF207, NYAP2, SCRT2, MS4A6E, RELN, SIRPB2, CUTC, CCNB3,
ANKRD65, APOL1, GABRD, APOC4, POC5, DUSP8, ASB9, SCG2, ETV3L, MAPKAP1, MMP12, PFKFB1, GSTA2, IPO4
